CPC016 SKB 24H-cy 208-243-10.0
Homo sapiens, Enrichr library LINCS L1000 Chem Pert

Set type: genes differentially expressed after treatment with a drug or compound
Resource: https://clue.io/

Up-regulated or higher (81):
C2orf72, VPS35L, CCKAR, ALDOA, SFN, KCND3, CREB1, ERGIC3, HEMK1, EI24, ANKRD12, ODR4, PREPL, B3GALT1, RPAP1, P4HA2, NR1H2, CNOT4, NOSIP, CDX1, IPO7, CLN3, ZNF821, ZNF83, RPP38,
CYP1A2, WFDC8, CYSLTR2, ACOX1, CD81, ITGA2, TOR1A, CLN5, AMDHD2, ARF4, BRCA2, DDX31, DDB1, APLNR, BEX4, KAT2B, NVL, MISP, DCAF11, ERAP1, METTL4, AQP1, DDB2, CASP1, CACTIN,
IL12A, ZNF862, ATP7A, BCL11A, GABRA4, ALDH3A1, H3C11, MPC2, NTRK2, CCDC177, BBIP1, IGFBP1, LOC100170939, GYS1, CELF2, DICER1, ALOX5AP, CYTH1, CLEC1B, NOC2L, ACKR4, ARPC2, ART3, AK2, CDC14A,
TLE6, ATP5PF, CRBN, KXD1, CASKIN2, EP300

Down-regulated or lower (70):
FBXO9, PPIC, HDAC6, DENND2D, CCKBR, ZNF79, REEP4, CPA2, EIF3M, ATP6V0A1, APOL5, ADAM17, BCL6, ABCC8, MYL9, DVL1, CYP2A6, PRY, TESK1, HFE, LIMCH1, ZNF783, PPIB, AP3D1, CENPC,
ZNF787, HESX1, CA4, TMED10, C11orf71, PPID, PTPN13, BRD4, KIFBP, ZNHIT6, ZNHIT3, CHRNG, CTBS, IRS4, DPF2, PDLIM4, CEP85, EML3, ECPAS, ACTL8, KIAA0319L, WASHC3, CALCRL, PTMA, DBP,
MTNAP1, PAGR1, PATZ1, COX7C, DOCK6, HGF, RNMT, BLOC1S1, TMPRSS11D, CCDC144A, PLIN3, LAGE3, PMP22, CDC14A, C2CD2, TAFAZZIN, ZNHIT2, ERAL1, PRCP, SPDL1
